Set: Cancer of prostate C0376358 human GSE3868 sample 135
Species: Homo sapiens
Database: Enrichr library Disease Perturbations from GEO
Study: GSE3868
Set type: genes differentially expressed in disease samples or models against controls
Resource: http://www.ncbi.nlm.nih.gov/geo/

Up-regulated or higher (231):
TUBB, POLR2J, MMADHC, DUSP1, OXTR, MLLT11, TMSB10, GNG5, TGFBR2, HSD17B6, SSR4, CMTM6, CCND3, RPL28, TCF21, PPIA, HSPB1, NDUFV2, AP2M1, GLA, RPL32, ID1, H2BC12, CCL11, RAN,
RRM2, PIEZO1, UFD1, ARPC2, ATP5F1E, TPT1, PSMC3, IGFBP3, CCT3, TUBB4B, NOP10, EMC7, PSME2, CCL2, HIGD1A, GPRC5A, CD59, HSPA8, CREB3, LGALS1, RPL30, RPS20, ATOX1, RPL36, HSD17B12,
SEC31B, AP2S1, CXCL6, DKK1, RPL23A, TSPO, LIMCH1, TOMM6, RPL31, NPC2, HLA-J, SELENOT, CYB5R1, CAP1, UQCRQ, VKORC1, CD44, PBX3, S100A11, NOTCH2NLA, SAT1, TGFBI, ANXA11, NDUFA1, H2AC19,
PLOD1, GSTP1, ACTB, ETFA, PTDSS1, DDX1, NUCLEOLIN, TUBB3, HSP90AB1, HMGN2, RPS15, RPS11, FAU, NT5E, NME1, TRIOBP, IER2, SPON2, PLAT, LOC100505584, HLA-F, CTSK, TIMP3, CST3, RPL41,
PRSS23, RARRES2, LOXL1, C19orf53, TALDO1, SQSTM1, UBC, RPS18, RPS13, CKS2, NDUFA13, CCT5, TUBB6, TPM2, RPL13A, SEMA3C, AURKAIP1, ITGAE, RPL27A, ADM, PSMD8, ALDH1A1, SNRPD2, SNX6, MT1E,
HLA-G, TRMT5, H2AZ1, UBA52, GLO1, TRPA1, PALM2AKAP2, MFGE8, MMP1, GSTO1, HLA-B, MFSD1, DDA1, PSAP, MEST, PSMA6, FST, RPS9, SERPINE2, HLA-C, CUTA, POMP, GAPDH, EMP3, ITFG1,
CTSC, PRC1, MT1X, MT2A, TNFRSF12A, CAPRIN1, HMGB1, PSMB5, EXT1, RPS3, TUBA1B, DECR2, ARCN1, PSMD2, TMEM158, COX6A1, FOS, EPHX1, SEC61B, ATP5PD, CAPNS1, DDX21, COL1A2, FTH1, CCN2,
VOPP1, PSMD1, UBE2S, RPLP1, RPS23, IFT20, COPZ2, REEP5, CD63, TYMS, MYL12B, TNC, UQCRH, PENK, FTL, ARL6IP1, SRSF2, CHN1, PLPP1, SGK1, CLIC1, DRAP1, SLIRP, PRDX1, PAPSS2,
COTL1, CFL1, KPNA2, RPL37A, MGAT4B, ASCC3, DCN, PSG5, SERPINE1, RPS19, COX8A, GPX3, LRP10, PON2, AKR1B1, HDAC1, GNG11, CYCS, DNAJC15, PPA1, PKM, NACA, CD99, GAS6, NUPR1,
RPL4, VIM, CAV1, WNT5A, DRAM1, TUBA1C

Down-regulated or lower (369):
IGF2, MAP1B, TMEM258, RPL10A, SDHAP1, DSE, COL6A3, EIF4A2, PMP22, ARID5B, RPL5, SERPINH1, P4HA2, CLSTN1, IGFBP7, RTN3, DENND10, SNX3, TUBA1A, GLG1, MXRA8, PABPC3, NDUFS2, XPOT, MMP14,
COL1A1, CDK2AP1, PABPC1, TMEM123, CCNI, EEF1G, TNFRSF11B, AP3S1, COL14A1, SMPDL3A, ARF4, RPL39, APP, CALM2, MXRA7, RCN1, TSC22D1, GPX1, RAB1A, OAZ1, COL18A1, MXRA5, TBCA, EIF3F, CAPZA1,
RPL11, PGK1, SEPTIN7, CUEDC2, DDB1, ACTN1, ITGBL1, RPS27, RFTN1, ITM2B, NPTN, IGFBP2, HERPUD1, PRKAR1A, CDR2, AMOTL2, OS9, GREM1, STAU1, EIF4G2, RPL35, LUM, FOXF1, CDH11, HIF1A,
ANP32B, PDIA6, TMEM59, RPL18AP3, NDRG1, MATR3, SNHG32, COL5A1, SEPTIN2, FSTL1, PAM, MSMO1, DBI, PDIA4, TXNRD1, COL5A2, BASP1, ZDHHC7, ANGPTL2, LIPA, TRAM1, IFITM3, BEX3, SPOCK1, RHOA,
MT1HL1, YIF1A, FAM114A1, RPL18, IGFBP6, MYLK, ITGAV, TIMP1, COL6A1, EIF4EBP1, EFR3A, ACTN4, RPS26, COL11A1, DYNLL1, SVEP1, SLC25A3, EIF3M, DDIT4, CSRP1, S100A6, FGL2, RPS5, FTH1P5, TOP2B,
MMP2, TMA7, ACKR3, EEF1A1, MPHOSPH6, ATP6AP2, RAB32, NARS1, AARS1, RPSA, VTN, PAMR1, FBLN1, FDFT1, ANXA6, GSDME, MTCH1, FADS2, ADAMTS1, MYH9, A2M, DDAH1, MXI1, THY1, DDX5,
SCD, NFE2L2, HADHB, SLC25A6, RPL9, ACTG1, DDOST, MYL12A, QSOX1, JAG1, CTSB, OLFML3, RPL12, RPS2, VCL, LGALS3BP, SDC2, SPARC, MATN2, GNG12, EIF1, TFRC, CAMK2N1, CTDSP2, COL15A1,
TMEM176B, CYB5R3, RPS4Y1, PLS3, TPM1, MEIS1, ANXA5, CNIH1, CNN3, SULF1, PDLIM1, HTRA1, ISCU, C1S, HEBP2, TMEM165, RPL15, RPS29, AKAP12, RPL22, ZEB1, CAVIN1, CEBPD, RTL8C, RPL17,
EIF3E, ISOC1, NID2, COL5A3, FZD7, BACE2, ALDH2, YBX3, NCKAP1, PTMAP5, IDH1, RPL26, GPX4, PPIC, NPM1, PLPP3, TXNIP, COPB1, PCNP, EEF1B2, HSPA5, LAPTM4A, VLDLR, RND3, CYFIP1,
PCDHGA9, ADAM9, RPN2, PTMA, COL6A2, PTGIS, AP2B1, GBE1, TKT, WBP2, SEC61A1, RTRAF, RPL7, AVPI1, C1R, CLIP3, SDC4, SDCBP, SKP1, NOMO2, ARPC1B, BSG, WARS1, ASS1, CEMIP,
DKK3, ATF4, GJA1, AKR1C2, COL4A1, NQO1, HUWE1, DPYSL2, RPL21, LBH, MYH10, NXN, CCN1, CFD, KARS1, RPL27, JTB, ERH, LTBP3, PPP1CC, TOMM7, HGF, LAMC1, LDHA, RHOBTB3,
MYO1B, IFITM2, CD81, MTHFD2, TNS3, PCOLCE, IL4R, FKBP10, RPL36A, TMED9, RPS4X, POSTN, BNIP3L, AHCYL1, RPS25, MYO1C, SLC38A1, JAM3, ALPL, RPL29, RPL19, EFEMP1, LITAF, ACTR3, HSPB6,
LXN, LSM1, VAPA, GATA6, FHL2, FMOD, PTN, FAT1, RPS27A, KDELR3, OLFML2A, ASNS, SEL1L3, NDUFS6, TCEAL9, CREB3L1, CHKB, ALDOA, CKAP4, RPL7A, COPE, EPRS1, P4HA1, SEC31A, EPS8,
UGDH, EEF1A1P9, ABCC1, NBPF15, THBS2, GTF2IP1, LAMB1, MORF4L1, EEF2, WSB1, TGFB1I1, YWHAE, IGF2BP2, RPL3, PHC2, TNXA, LOC728825, BEX1, FKBP9, ENO1, RLIM, COX7A2L, MFAP4, LRP1, MYL9,
SRPX, RPL13, CHCHD3, RPS12, PHGDH, IL6ST, REXO2, GABARAP, MT1H, HNRNPA1P10, EIF3H, DDX17, NDN, WDR82, CTNNB1, CANX, GNG10, GCLM, NOP53
